Organism: Homo sapiens
Source: Harmonizome dataset NIBR DRUG-seq U2OS MoA Box Gene Expression Profiles
Set type: drug perturbation
Association: gene-drug perturbation associations by differential expression of gene following drug perturbation
Measurement: gene expression by RNA-seq

Increased expression (12):
MT1E, RPS29, RPLP1, BUD31, RPL38, TMSB10, UQCR10, NAA38, CCT7, RPS21, NDUFA9, MRPL24

Decreased expression (3):
- PMEPA1 (prostate transmembrane protein, androgen induced 1)
- CLPTM1L (CLPTM1 like)
- SERPINE1 (serpin family E member 1)

Gene set: BB-47-YI31_1uM
Dose=1uM, Dapt, Antiamyloidogenic Agents;Notch Signaling Inhibitors;gamma-Secretase Inhibitors targeting PSEN1, PSEN2, APH1A, PSENEN, APH1B (Novartis, 5311272)
Link: https://pubchem.ncbi.nlm.nih.gov/compound/5311272
